Set: Betamethasone dipropionate_NCI-H1573
Species: Homo sapiens
Database: Harmonizome dataset Tahoe Therapeutics Tahoe 100M Perturbation Atlas
Description: Betamethasone dipropionate perturbation in NCI-H1573 cell line (Tahoe Therapeutics)
Set type: drug perturbation
Association: gene-drug perturbation associations by differential expression of gene following drug perturbation
Measurement: gene expression by RNA-seq

Increased expression (100):
MT2A, S100P, ATP1A4, MAP2K1, PDE4D, CES1, MKI67, IRS2, CAV1, SIPA1L1, FTH1, DSPP, FRY, MT1X, BIRC3, MGST1, TBC1D8, SRRM2, LDHA, AHNAK, NAMPT, MAP4K4, DNER, TMTC2, ATP11A,
PYGL, SLC26A2, DYNC2I1, EGFR, SCNN1G, LANCL2, PLEC, ZFP36L1, MLKL, SPTSSA, NEBL, RPL3, FKBP5, ESYT2, METTL9, BCL9L, ARGLU1, TPM3, ANK3, PACSIN2, CLMN, HNRNPU, B3GNT5, PTPN12, TNIP1,
CALD1, SHC1, CAPRIN2, HSPA8, RBM25, MTSS1, SPRED1, TRIM29, CYFIP1, RNF149, ST3GAL1, FARP1, UBE3A, RBM19, TNRC6A, FBXO28, MAML3, PTPN1, ID1, DIS3, HOMER2, AKAP9, SLC39A8, DDX17, POTEF,
FAM110C, MIDEAS, DNAJC5, HMGA2, UBE4A, EIF3A, GPATCH2L, PPP2R2C, WDR41, ZNF292, AUTS2, SACK1A, MDM2, SAMSN1, LRRC8A, NACA, FGD4, BLTP1, LUC7L3, IGSF9B, TOP2A, RPS4X, PNN, KRT6A, MTHFD2L

Decreased expression (100):
- GAPDH (glyceraldehyde-3-phosphate dehydrogenase)
- ERO1A (endoplasmic reticulum oxidoreductase 1 alpha)
- ASPH (aspartate beta-hydroxylase)
- TXNRD1 (thioredoxin reductase 1)
- NDRG1 (N-myc downstream regulated 1)
- CEACAM6 (CEA cell adhesion molecule 6)
- GPRC5A (G protein-coupled receptor class C group 5 member A)
- SEMA3C (semaphorin 3C)
- TPT1 (tumor protein, translationally-controlled 1)
- PTMA (prothymosin alpha)
- ACTG1 (actin gamma 1)
- PTPRM (protein tyrosine phosphatase receptor type M)
- S100A10 (S100 calcium binding protein A10)
- TMSB10 (thymosin beta 10)
- CEACAM5 (CEA cell adhesion molecule 5)
- ANXA2 (annexin A2)
- CXCL8 (C-X-C motif chemokine ligand 8)
- CYP24A1 (cytochrome P450 family 24 subfamily A member 1)
- STC1 (stanniocalcin 1)
- FNDC3B (fibronectin type III domain containing 3B)
- FTL (ferritin light chain)
- LRP1B (LDL receptor related protein 1B)
- CD55 (CD55 molecule (Cromer blood group))
- RICTOR (RPTOR independent companion of MTOR complex 2)
- HSPA5 (heat shock protein family A (Hsp70) member 5)
- ELL2 (elongation factor for RNA polymerase II 2)
- HERC4 (HECT and RLD domain containing E3 ubiquitin protein ligase 4)
- AGAP1 (ArfGAP with GTPase domain, ankyrin repeat and PH domain 1)
- ATP1B1 (ATPase Na+/K+ transporting subunit beta 1)
- LMO7 (LIM domain 7)
- IGFBP3 (insulin like growth factor binding protein 3)
- LAMC2 (laminin subunit gamma 2)
- RPS24 (ribosomal protein S24)
- MYO1E (myosin IE)
- EGR1 (early growth response 1)
- SLC38A1 (solute carrier family 38 member 1)
- UBC (ubiquitin C)
- RNF213 (ring finger protein 213)
- SEMA4B (semaphorin 4B)
- PKM (pyruvate kinase M1/2)
- VOPP1 (VOPP1 WW domain binding protein)
- RPS25 (ribosomal protein S25)
- DSCAM (DS cell adhesion molecule)
- IFI6 (interferon alpha inducible protein 6)
- ATP2B1 (ATPase plasma membrane Ca2+ transporting 1)
- ARIH1 (ariadne RBR E3 ubiquitin protein ligase 1)
- IGFBP5 (insulin like growth factor binding protein 5)
- PABPC1 (poly(A) binding protein cytoplasmic 1)
- HLA-B (major histocompatibility complex, class I, B)
- SMAD3 (SMAD family member 3)
- ITGB1 (integrin subunit beta 1)
- AREG (amphiregulin)
- NCOA3 (nuclear receptor coactivator 3)
- MAP7 (microtubule associated protein 7)
- SLC38A2 (solute carrier family 38 member 2)
- BTG1 (BTG anti-proliferation factor 1)
- PATJ (PATJ crumbs cell polarity complex component)
- ZSWIM6 (zinc finger SWIM-type containing 6)
- PHLDB2 (pleckstrin homology like domain family B member 2)
- GRAMD1B (GRAM domain containing 1B)
- LPP (LIM domain containing preferred translocation partner in lipoma)
- GNPDA1 (glucosamine-6-phosphate deaminase 1)
- BAIAP2L1 (BAR/IMD domain containing adaptor protein 2 like 1)
- SLC25A37 (solute carrier family 25 member 37)
- NPAS2 (neuronal PAS domain protein 2)
- ZMYND8 (zinc finger MYND-type containing 8)
- KCNMA1 (potassium calcium-activated channel subfamily M alpha 1)
- PITPNC1 (phosphatidylinositol transfer protein cytoplasmic 1)
- SP100 (SP100 nuclear body protein)
- IER3 (immediate early response 3)
- CEMIP (cell migration inducing hyaluronidase 1)
- INTS6 (integrator complex subunit 6)
- GRB10 (growth factor receptor bound protein 10)
- HSP90B1 (heat shock protein 90 beta family member 1)
- PM20D1 (peptidase M20 domain containing 1)
- UGDH (UDP-glucose 6-dehydrogenase)
- THSD4 (thrombospondin type 1 domain containing 4)
- PARD3 (par-3 family cell polarity regulator)
- CAPZA2 (capping actin protein of muscle Z-line subunit alpha 2)
- RPL35A (ribosomal protein L35a)
- ABLIM1 (actin binding LIM protein 1)
- ANXA1 (annexin A1)
- ANKRD12 (ankyrin repeat domain 12)
- SCD (stearoyl-CoA desaturase)
- GSK3B (glycogen synthase kinase 3 beta)
- PGK1 (phosphoglycerate kinase 1)
- FUS (FUS DNA/RNA binding protein)
- CTNNA1 (catenin alpha 1)
- KRT18 (keratin 18)
- FBXO11 (F-box protein 11)
- RPL31 (ribosomal protein L31)
- CPE (carboxypeptidase E)
- ZBTB20 (zinc finger and BTB domain containing 20)
- PDE8A (phosphodiesterase 8A)
- HOMER1 (homer scaffold protein 1)
- RAB27B (RAB27B, member RAS oncogene family)
- SAMD4A (sterile alpha motif domain containing 4A)
- MAP3K20 (mitogen-activated protein kinase kinase kinase 20)
- KRT7 (keratin 7)
- NHS (NHS actin remodeling regulator)
